PRDM13
Homo sapiens, Harmonizome dataset CM4AI KOLF21J CRISPRi Gene Perturbation Atlas

PR domain containing 13.  (NCBI Entrez Gene Database, 59336)

Set type: gene perturbation
Association: gene-gene perturbation associations by differential expression of gene A following perturbation of gene B
Measurement: gene expression by RNA-seq

Increased expression (243):
ROBO4 PAX6 ASB14 ASB10 GPR26 HCRTR2 LYZL6 C12orf71 SPRR1B NRROS CXCL9 MBD3L3 UCP3 CDKN2B ALOX15 KNG1 HEATR9 AKR1C2 FGL2 CILP HORMAD1 TBX15 PEAR1 PDZD9 MS4A18
KHDC3L ALDH8A1 CCDC87 RNASE1 RNASEL SMCO1 MEIG1 ZC2HC1B PITX2 PRG2 IRX4 UPP2 FAM9C OR56A5 CRX DLX4 CX3CR1 LBX2 B3GNT9 ADH7 BMP5 CPLX3 GRP SLC22A9 LPO
GPR55 OR9H1 TMEM275 MCHR1 LTB4R2 GPR35 MYH4 ACER1 STMN4 FMO1 FMO2 TAF9B CPHXL2 PLAAT4 CCDC190 DPEP2NB ANKRD42-DT C1orf232 C4orf54 OOSP4A LOC124903372 H4C15 SMIM31 CLEC20A MEIOSIN
ABCC12 TMPRSS3 OAS1 PCDHA3 SLC35D3 FIMP1 ELAVL4 WEE2 MS4A6E PIGZ SIX3 NR1H4 MAGEB3 NHLRC1 SH3TC1 ADRB1 RPS7 ASB4 DLK1 OR10AG1 GTSF1 UTS2 PGLYRP2 CELA2A PIWIL1
TREM2 IL17B CDH10 AQP7 NPPA FNDC9 LRRC43 KCNK9 RSAD2 CH25H SHOX2 LRCOL1 C10orf120 ZC3H12D KRT15 SAMD7 KLK7 FAM135B ESAM EPGN KRTAP21-3 CYP26B1 RBMXL2 BPIFB1 WFDC9
FAM177B AKNAD1 DRD5 SLC6A12 FIBIN IL36R KAZALD1 IFNL4 ERICH3 CST1 TEX19 DQX1 OR52K1 ARR3 KLF2 IL21R TPPP3 ASAH2 POU4F3 OSR1 AQP1 NAT16 CASQ2 PSG3 EOMES
GALNT15 PPY PIK3R5 DMRTB1 IGDCC3 CFP PADI1 TAS2R43 NKPD1 MT1A TRPM8 TECRL NOTCH4 TMPRSS13 PRSS55 TYR MAPK11 ANKRD62 CMPK2 SLITRK1 FUT6 NCR3 GH2 REP15 CTSH
LINS1 SMG1 DNM3 HVCN1 GPRC5B FUBP1 ZBTB8A TGS1 GYG2 PIKFYVE ATP6V0E2 OBI1 CCDC6 LYSMD4 MEI4 PTGDS VSTM2A CLPB USP42 PNN EFNA1 SGCB GALNS TPTE2 GPAT3
TSHR CFAP119 DNAJC28 GDA OVGP1 USP19 GMFB TSPEAR PTH2R SPESP1 ILF3 OTUD6B MAX BLZF1 ZWINT SSX2IP TRIM46 PHKG2 BCL9L RXYLT1 UPK3BL1 ERAP1 VSIG1 ALDH2 QSER1
CALM2 EMC3 NFS1 BCL11A COA6 FEZ2 GFM1 ATP5MC2 PEBP1 DGUOK ADAMTS4 TIMCC NBPF8 GABRD GAMT IL23A MAD2L2 DENND4C

Decreased expression (104):
MATCAP2, TNFRSF13B, DNAJC5G, SLC35G5, MUSK, ARSF, UQCRFS1, OIT3, ZNF804B, PSD2, IRX1, TRPM1, JOSD2, INHBA, CCER2, GC, GATA4, ITK, LTBP1, IFIT2, OR1F1, PRB2, CAPN11, P2RY6, TMPRSS11D,
PRSS53, CNTF, HPN, F2RL2, LAIR1, CTAGE9, MUC16, CXCR4, AQP4, ITGA10, MZB1, BMP4, PARP10, SSRP1, TSPAN3, PTPRJ, HPCAL1, DGKI, PRMT3, HDGF, NRSN2, LTF, DRG2, BMP2K, SLC25A42,
SPN, LIG4, NCR3LG1, CHRNA9, FNBP1, CDH4, LEMD3, SLC45A3, PPTC7, F11, FRMPD1, F7, CALHM2, TSSK3, GNMT, TMEM151A, DNAJB7, MSC, RSPH1, SORCS3, KLHL5, AP2S1, GREM2, PREB, CDHR4,
REEP4, LINC02560, TNFAIP8, DHX8, BKGD, TDP2, NKX3-1, FNDC11, CLUL1, DOK6, NDC1, HSPH1, SPOP, CRACR2A, ZMYM5, BLTP1, LMBR1, NCAPG2, CD59, RSL24D1, ZNF506, MEF2D, EFCAB8, RAP1GDS1, MRPS25,
C5, NPTXR, HNRNPLL, SHTN1
